Organism: Homo sapiens
Source: Enrichr library LINCS L1000 Chem Pert
Set type: genes differentially expressed after treatment with a drug or compound
Resource: https://clue.io/

Up-regulated or higher (40):
ACTR2 AHCYL1 ANKRD10 BECN1 BID BLVRA CCL20 CDC42 CEACAM6 COL4A5 CPE ELF1 ERBB4 EZR FGG GNA15 H2BC5 HP HTRA1 LMO3 MMD MMP10 NKTR NPEPL1 NRIP1
PIK3R1 PTK2 SELENOP SF3B1 SH3BGRL SPEN SSBP2 TATDN2 TOM1L1 TTC3 WAC WDR45 WFDC2 YTHDF1 ZNF91

Down-regulated or lower (57):
- AKAP12 (A-kinase anchoring protein 12)
- ALDH1A3 (aldehyde dehydrogenase 1 family member A3)
- AOPEP (aminopeptidase O (putative))
- CCL2 (C-C motif chemokine ligand 2)
- CCND1 (cyclin D1)
- CDH2 (cadherin 2)
- CENPU (centromere protein U)
- CIRBP (cold inducible RNA binding protein)
- CLDN3 (claudin 3)
- CRABP1 (cellular retinoic acid binding protein 1)
- CXCL12 (C-X-C motif chemokine ligand 12)
- DCN (decorin)
- DLC1 (DLC1 Rho GTPase activating protein)
- E2F2 (E2F transcription factor 2)
- EIF5A (eukaryotic translation initiation factor 5A)
- ELOVL6 (ELOVL fatty acid elongase 6)
- EMP1 (epithelial membrane protein 1)
- FHL2 (four and a half LIM domains 2)
- FLNA (filamin A)
- GALE (UDP-galactose-4-epimerase)
- GNAI2 (G protein subunit alpha i2)
- GREM1 (gremlin 1, DAN family BMP antagonist)
- HSPA1A (heat shock protein family A (Hsp70) member 1A)
- HSPB1 (heat shock protein family B (small) member 1)
- HSPB8 (heat shock protein family B (small) member 8)
- JPT1 (Jupiter microtubule associated homolog 1)
- KLF4 (KLF transcription factor 4)
- KRT7 (keratin 7)
- LARP1 (La ribonucleoprotein 1, translational regulator)
- LSR (lipolysis stimulated lipoprotein receptor)
- MCL1 (MCL1 apoptosis regulator, BCL2 family member)
- MGP (matrix Gla protein)
- MYLK (myosin light chain kinase)
- OLFM4 (olfactomedin 4)
- PAPSS2 (3'-phosphoadenosine 5'-phosphosulfate synthase 2)
- PLK1 (polo like kinase 1)
- PPFIBP1 (PPFIB scaffold protein 1)
- PROM1 (prominin 1)
- PTGDS (prostaglandin D2 synthase)
- PTGIS (prostaglandin I2 synthase)
- RPL27A (ribosomal protein L27a)
- RPL37A (ribosomal protein L37a)
- RPL38 (ribosomal protein L38)
- RPS11 (ribosomal protein S11)
- RPS4Y1 (ribosomal protein S4 Y-linked 1)
- SGK1 (serum/glucocorticoid regulated kinase 1)
- SKAP2 (src kinase associated phosphoprotein 2)
- SLIT2 (slit guidance ligand 2)
- SNRPE (small nuclear ribonucleoprotein polypeptide E)
- STAT1 (signal transducer and activator of transcription 1)
- THBS1 (thrombospondin 1)
- TNFSF10 (TNF superfamily member 10)
- TP53 (tumor protein p53)
- TPM1 (tropomyosin 1)
- TWF2 (twinfilin actin binding protein 2)
- TXN (thioredoxin)
- UBE3C (ubiquitin protein ligase E3C)

Set: LJP006 SKBR3 24H-Y-39983-10
